Organism: Homo sapiens
Source: Enrichr library LINCS L1000 Chem Pert
Set type: genes differentially expressed after treatment with a drug or compound
Resource: https://clue.io/

Up-regulated or higher (76):
- HAX1 (HCLS1 associated protein X-1)
- KCND3 (potassium voltage-gated channel subfamily D member 3)
- PPP2R5D (protein phosphatase 2 regulatory subunit B'delta)
- BCKDHB (branched chain keto acid dehydrogenase E1 subunit beta)
- MLEC (malectin)
- EPHX2 (epoxide hydrolase 2)
- MYCBP2 (MYC binding protein 2)
- COPS8 (COP9 signalosome subunit 8)
- BTF3P11 (basic transcription factor 3 pseudogene 11)
- ENPP1 (ectonucleotide pyrophosphatase/phosphodiesterase 1)
- CDC14B (cell division cycle 14B)
- ACD (ACD shelterin complex subunit and telomerase recruitment factor)
- CDH3 (cadherin 3)
- YME1L1 (YME1 like 1 ATPase)
- MTCL1 (microtubule crosslinking factor 1)
- CYTH1 (cytohesin 1)
- PRAF2 (PRA1 domain family member 2)
- CYCS (cytochrome c, somatic)
- PSG1 (pregnancy specific beta-1-glycoprotein 1)
- HS3ST3A1 (heparan sulfate-glucosamine 3-sulfotransferase 3A1)
- COPS7B (COP9 signalosome subunit 7B)
- ITSN1 (intersectin 1)
- NCAPD2 (non-SMC condensin I complex subunit D2)
- AKR1C3 (aldo-keto reductase family 1 member C3)
- IDUA (alpha-L-iduronidase)
- ATP1B1 (ATPase Na+/K+ transporting subunit beta 1)
- IGHMBP2 (immunoglobulin mu DNA binding protein 2)
- NOS2 (nitric oxide synthase 2)
- PRR16 (proline rich 16)
- ADRB3 (adrenoceptor beta 3)
- NFIB (nuclear factor I B)
- IGF2BP2 (insulin like growth factor 2 mRNA binding protein 2)
- CRYGB (crystallin gamma B)
- TM9SF1 (transmembrane 9 superfamily member 1)
- SMYD3 (SET and MYND domain containing 3)
- TBC1D9B (TBC1 domain family member 9B)
- NFKBIB (NFKB inhibitor beta)
- DTNB (dystrobrevin beta)
- KRIT1 (KRIT1 ankyrin repeat containing)
- CCNB2 (cyclin B2)
- SOS2 (SOS Ras/Rho guanine nucleotide exchange factor 2)
- EI24 (EI24 autophagy associated transmembrane protein)
- NR4A3 (nuclear receptor subfamily 4 group A member 3)
- CPD (carboxypeptidase D)
- ODR4 (odr-4 GPCR localization factor homolog)
- KLHL9 (kelch like family member 9)
- TCP11L1 (t-complex 11 like 1)
- ALDH7A1 (aldehyde dehydrogenase 7 family member A1)
- ITGB1BP1 (integrin subunit beta 1 binding protein 1)
- HMBS (hydroxymethylbilane synthase)
- IGHM (immunoglobulin heavy constant mu)
- LMX1B (LIM homeobox transcription factor 1 beta)
- C2CD2L (C2CD2 like)
- CTNNAL1 (catenin alpha like 1)
- RBKS (ribokinase)
- WASHC3 (WASH complex subunit 3)
- DYNLT3 (dynein light chain Tctex-type 3)
- ECPAS (Ecm29 proteasome adaptor and scaffold)
- CUL9 (cullin 9)
- TBC1D1 (TBC1 domain family member 1)
- ZNF821 (zinc finger protein 821)
- CCND2 (cyclin D2)
- P4HA2 (prolyl 4-hydroxylase subunit alpha 2)
- KIAA0319L (KIAA0319 like)
- KBTBD11 (kelch repeat and BTB domain containing 11)
- TAFAZZIN (tafazzin, phospholipid-lysophospholipid transacylase)
- LAP3 (leucine aminopeptidase 3)
- TRAM2 (translocation associated membrane protein 2)
- ZNF83 (zinc finger protein 83)
- CRYGA (crystallin gamma A)
- KRT5 (keratin 5)
- CD164 (CD164 molecule)
- FOXM1 (forkhead box M1)
- GABRR2 (gamma-aminobutyric acid type A receptor subunit rho2)
- EXOSC4 (exosome component 4)
- CRYGC (crystallin gamma C)

Down-regulated or lower (52):
HESX1, ATXN7L1, CACNB1, PPP2R5A, TFDP1, CNTNAP1, IDH1, ATG3, APEH, DOCK9, CRB1, DPY19L4, AKR1C1, GULP1, CIB2, COASY, ADGRB3, CYP4F11, DLK2, DHRS2, ATP5MG, FAM53B, BEX4, BLVRA, IFT122,
GP2, CD7, BAHD1, ALG6, MYO9B, CPSF6, GOSR1, DNASE2, GOLPH3, WDR26, ATP6V1D, ARPP19, KIAA0509, AMBN, CREBBP, ASMT, PSMA7, CD164, AURKA, PPP2R5D, BLNK, BLOC1S1, FZD1, EHD1, NTRK2,
IDH2, KDM3A

Set: CPC005 HA1E 24H-n-formylmethionylalanine-10.0
